# U2AF1 OE CFUG HUMAN GSE94153 RNASEQ

Organism: Homo sapiens
Source: Enrichr library TF Perturbations Followed by Expression
Set type: genes differentially expressed after knockdown, knockout, mutation or overexpression of the named gene
Resource: http://www.ncbi.nlm.nih.gov/geo/

Up-regulated or higher (410):
ABRACL, ACP5, ACTR2, ADK, AHCY, AIF1, ALAS1, ALOX5AP, ANAPC5, ANP32E, ANXA1, ANXA3, ANXA5, AP1G2, AP2M1, APEX1, APOBEC3C, APOC1, ARHGDIB, ARL6IP1, ARPC3, ATP5F1A, ATP5F1B, ATP5F1C, ATP5F1E,
ATP5MC2, ATP5MF, ATP5MG, ATP5PB, ATP5PF, ATP5PO, ATP8B4, AZU1, B2M, BPI, BRK1, BTN3A3, BUB3, C1QC, C3AR1, CALM2, CALR, CANX, CAPZA1, CAPZA2, CAT, CCNB1, CCNB2, CCT3, CCT5,
CD163, CD164, CD24, CD36, CD46, CD52, CD68, CD74, CD9, CDK1, CEACAM1, CEACAM6, CEACAM8, CENPF, CKS2, CLU, CNBP, CNOT9, COMMD9, COX4I1, COX6A1, COX6C, COX7B, COX7C, COXFA4,
CPNE3, CS, CST7, CSTA, CTNNB1, CTSB, CTSC, CTSG, CTSS, CYBB, DDOST, DDX39A, DDX3X, DDX5, DEFA1A3, DEFA1B, DEFA4, DEFA8P, DNAJA1, DNAJC8, ECH1, EEF1A1, EEF1B2, EEF1G, EIF3H,
EIF3I, EIF3K, EIF3L, EIF3M, EIF4A2, EIF4B, EIF4G2, EIF5A, ELANE, ELOB, ENO1, ENY2, ERGIC3, ERP29, FAU, FCGR3A, FDPS, FEN1, FTL, FXYD5, FYB1, GAPDH, GCA, GCHFR, GDI2,
GHITM, GLRX, GMFG, GSTK1, GSTP1, H2AZ1, H3-3A, H3-3B, H4C3, HADHA, HINT1, HLA-DMA, HLA-DRA, HMGB1, HMGB2, HMGN2, HNRNPA1, HNRNPA2B1, HNRNPC, HNRNPF, HNRNPH1, HNRNPU, HSD17B11, HSP90AA1, HSP90AB1,
HSP90B1, HSPA5, HSPA8, HSPD1, ID2, IDH1, IFI30, IL17RB, ILF2, IST1, KPNA2, LAMP2, LAPTM4A, LAPTM5, LDHA, LDHB, LPXN, LRRC75A, LTA4H, LTF, LYST, LYZ, MARCO, MATR3, MBNL1,
MGST1, MGST3, MKI67, MMP2, MMP8, MNDA, MORF4L1, MPO, MRC1, MS4A3, MS4A4A, MS4A6A, MSN, MT-ATP6, MT-ATP8, MT-CO1, MT-CO2, MT-CO3, MT-CYB, MT-ND1, MT-ND2, MT-ND4, MT-ND4L, MT-ND5, MTATP6P1,
MTRNR2L1, MTRNR2L12, MTRNR2L8, MYL12B, MYL6, NACA, NCEH1, NCKAP1L, NCOA4, NDUFA1, NDUFA13, NDUFB8, NDUFB9, NDUFS5, NKG7, NME2, NONO, NPC2, NPM1, NUCB2, NUCKS1, NUCLEOLIN, NUSAP1, OLFM4, OST4,
PADI4, PARK7, PCBP2, PCLAF, PCMT1, PCNA, PDHA1, PECAM1, PFDN5, PGD, PGK1, PHB1, PIAS1, PIGT, PKM, PLD3, PLSCR1, PPIA, PPIB, PPT1, PRCP, PRDX2, PRDX3, PRDX5, PRRC2C,
PRTN3, PSMA2, PSMA4, PSMB1, PSMC2, PTMA, RACK1, RAN, RBBP4, RBM39, RBM8A, RBMX, RBPJ, RFLNB, RHOA, RNASE2, RPL10A, RPL11, RPL12, RPL13A, RPL14, RPL15, RPL17, RPL18A, RPL19,
RPL21, RPL22, RPL23, RPL23A, RPL26, RPL27, RPL27A, RPL28, RPL29, RPL3, RPL30, RPL31, RPL32, RPL34, RPL35, RPL35A, RPL36, RPL36AL, RPL37, RPL37A, RPL38, RPL39, RPL4, RPL41, RPL5,
RPL6, RPL7, RPL7A, RPL8, RPL9, RPLP0, RPLP1, RPLP2, RPN2, RPS10, RPS11, RPS13, RPS14, RPS15, RPS15A, RPS16, RPS17, RPS18, RPS19, RPS20, RPS21, RPS23, RPS24, RPS25, RPS26,
RPS27, RPS27A, RPS27L, RPS28, RPS29, RPS3, RPS3A, RPS4X, RPS5, RPS6, RPS7, RPS8, RPSA, RSL24D1, S100A4, SDHD, SEC22B, SELENOT, SERF2, SERPINA1, SERPINB1, SERPINB10, SET, SF3B1, SKP1,
SLC22A5, SLC25A5, SLPI, SNRPD2, SNRPG, SNX2, SON, SPAG5, SPCS1, SREK1, SRGN, SRP14, SRP9, SRPK1, SRRM1, SRSF3, SRSF6, SRSF7, SSR1, SSR4, STMN1, STOM, STT3A, SUMF2, SUMO2,
SUPT16H, TAF9, TALDO1, TENT5A, TFRC, TGFBI, THRAP3, TMA7, TMBIM6, TMEM106C, TMEM59, TMSB4X, TOP2A, TOR1AIP1, TPI1, TPP1, TPT1, TTN, TUBA1B, TUBB2A, UBA52, UBB, UBE2V1, UQCR10, UQCRH,
UROD, VAMP8, VCAN, VPS35, VSIG4, WDR83OS, XRCC5, XRCC6, YWHAE, ZNF207

Down-regulated or lower (190):
A2M, ACSL1, ACTB, ACTG1, ADGRE5, ADGRG3, AKR1B1, ALDOA, ALOX5, ANXA2, ANXA6, APLP2, ARPC1B, ARPC2, ARPC5, ARRB2, ATP6AP1, ATP6AP2, ATP6V0B, ATP6V1B2, BCAP31, BCL2A1, BSG, BTG2, C5AR1,
CALM1, CAP1, CAPG, CCL13, CCL2, CCL22, CCL3, CCL3L3, CCL4, CCL4L2, CCL7, CCR1, CCRL2, CD300A, CD40, CD44, CD63, CD82, CD83, CD84, CDC42EP3, CDKN1A, CFL1, CHI3L1, CISH,
CLIC1, CORO1A, CSF1, CSF2RB, CSF3R, CTSA, CTSD, CTSH, CTSL, CXCL8, CYB561A3, DLEC1, EEF2, EMP1, EMP3, FCER1G, FCER2, FCGRT, FCN1, FGR, FKBP1A, FOLR3, FPR1, FPR2, FTH1,
GABARAP, GLIPR2, GLUL, GM2A, GPSM3, GPX1, GPX3, GRN, GSN, HAVCR2, HCK, HCLS1, HLA-A, HLA-E, HOOK3, HSD17B4, ICAM1, ICAM3, IFNGR1, IGSF6, IL1B, IL1RN, IL3RA, ITGA5, ITGAM,
ITGAX, ITGB2, KLF6, LGALS1, LRPAP1, LRRC25, LSP1, LST1, LYPLA2, MAPKAPK3, MFSD1, MMP12, MMP9, MSRB1, MXD1, NABP1, NAGK, NAMPT, NCF2, NCF4, NDRG2, NDUFV2, NFE2, NINJ1, NPL,
OAZ1, PARVG, PCSK5, PFN1, PIK3AP1, PIK3CD, PILRA, PLA2G7, PLAUR, PLIN3, PPP1CA, PPP4C, PRDX1, PRKAR1A, PTAFR, PTPN6, PYGL, QPCT, RAB7A, RAC2, RHBDD2, RHOG, RIN2, RPS6KA1, RTN3,
S100A11, S100A12, S100A6, S100A8, S100A9, SCGB1D1, SCPEP1, SELPLG, SH3BGRL3, SHKBP1, SIGLEC14, SLAMF7, SLC20A1, SLC2A3, SOD2, SQSTM1, STEAP4, SUMO3, THBS1, TIMP1, TIMP3, TLN1, TLN2, TM4SF19, TNFSF13,
TNFSF15, TOM1, TOR1A, TPD52L2, TPM3, TREM2, TUBA1A, TYROBP, UCP2, VIM, VWA5A, WARS1, WBP2, WDR1, ZYX

Study: GSE94153
